# streptomycin-5837

Organism: Homo sapiens
Source: Harmonizome dataset CMAP Signatures of Differentially Expressed Genes for Small Molecules
Set type: small molecule perturbation
Association: gene-small molecule associations by differential expression of gene following small molecule perturbation
Measurement: gene expression by microarray

Increased expression (100):
- PTGDS (prostaglandin D2 synthase)
- SLC17A5 (solute carrier family 17 member 5)
- PLD2 (phospholipase D2)
- SMC1A (structural maintenance of chromosomes 1A)
- DCAF8 (DDB1 and CUL4 associated factor 8)
- ANAPC5 (anaphase promoting complex subunit 5)
- LOC647070
- PRF1 (perforin 1)
- PIK3R1 (phosphoinositide-3-kinase regulatory subunit 1)
- CNOT8 (CCR4-NOT transcription complex subunit 8)
- CATSPERZ (catsper channel auxiliary subunit zeta)
- TSC22D4 (TSC22 domain family member 4)
- PHKG2 (phosphorylase kinase catalytic subunit gamma 2)
- ZNF492 (zinc finger protein 492)
- PELO (pelota mRNA surveillance and ribosome rescue factor)
- GABARAPL1 (GABA type A receptor associated protein like 1)
- GIT2 (GIT ArfGAP 2)
- TRIM62 (tripartite motif containing 62)
- IGHA1 (immunoglobulin heavy constant alpha 1)
- KCND3 (potassium voltage-gated channel subfamily D member 3)
- FBXL15 (F-box and leucine rich repeat protein 15)
- TBX1 (T-box transcription factor 1)
- PKD1L1-AS1 (PKD1L1 antisense RNA 1)
- ZNF500 (zinc finger protein 500)
- SPINK5 (serine peptidase inhibitor Kazal type 5)
- SNAPC4 (small nuclear RNA activating complex polypeptide 4)
- INO80D (INO80 complex subunit D)
- ITSN2 (intersectin 2)
- GABRB2 (gamma-aminobutyric acid type A receptor subunit beta2)
- CEMIP (cell migration inducing hyaluronidase 1)
- CA5BP1 (carbonic anhydrase 5B pseudogene 1)
- AMFR (autocrine motility factor receptor)
- ZNF79 (zinc finger protein 79)
- OSBPL10 (oxysterol binding protein like 10)
- SOS2 (SOS Ras/Rho guanine nucleotide exchange factor 2)
- TMT1A (thiol methyltransferase 1A)
- POM121L2 (POM121 transmembrane nucleoporin like 2)
- NPTXR (neuronal pentraxin receptor)
- ANKRD13C-DT (ANKRD13C divergent transcript)
- THOC5 (THO complex subunit 5)
- NSUN6 (NOP2/Sun RNA methyltransferase 6)
- ITGB4 (integrin subunit beta 4)
- VPS33A (VPS33A core subunit of CORVET and HOPS complexes)
- DPF3 (double PHD fingers 3)
- MRPS12 (mitochondrial ribosomal protein S12)
- EPHB2 (EPH receptor B2)
- TSKU (tsukushi, small leucine rich proteoglycan)
- PLXDC1 (plexin domain containing 1)
- SEMA4D (semaphorin 4D)
- LILRA4 (leukocyte immunoglobulin like receptor A4)
- DNPEP (aspartyl aminopeptidase)
- H1-3 (H1.3 linker histone, cluster member)
- SCN9A (sodium voltage-gated channel alpha subunit 9)
- COL14A1 (collagen type XIV alpha 1 chain)
- OSMR (oncostatin M receptor)
- FKBP8 (FKBP prolyl isomerase 8)
- ZFHX3 (zinc finger homeobox 3)
- CPN2 (carboxypeptidase N subunit 2)
- TRIM14 (tripartite motif containing 14)
- LAMC3 (laminin subunit gamma 3)
- MTERF4 (mitochondrial transcription termination factor 4)
- BCAS3 (BCAS3 microtubule associated cell migration factor)
- ZFTRAF1 (zinc finger TRAF-type and ring finger containing 1)
- NF1 (neurofibromin 1)
- FBXW10B (F-box and WD repeat domain containing 10B)
- LAMA2 (laminin subunit alpha 2)
- GLI2 (GLI family zinc finger 2)
- PCDHA5 (protocadherin alpha 5)
- PTGER3 (prostaglandin E receptor 3)
- SOS1 (SOS Ras/Rac guanine nucleotide exchange factor 1)
- PATJ (PATJ crumbs cell polarity complex component)
- CFAP410 (cilia and flagella associated protein 410)
- CSPP1 (centrosome and spindle pole associated protein 1)
- MAN2A2 (mannosidase alpha class 2A member 2)
- SS18 (SS18 subunit of BAF chromatin remodeling complex)
- PDLIM7 (PDZ and LIM domain 7)
- GABBR2 (gamma-aminobutyric acid type B receptor subunit 2)
- HOXC10 (homeobox C10)
- EFS (embryonal Fyn-associated substrate)
- SSBP3 (single stranded DNA binding protein 3)
- MUC6 (mucin 6, oligomeric mucus/gel-forming (gene/pseudogene))
- SUGP1 (SURP and G-patch domain containing 1)
- CDON (cell adhesion associated, oncogene regulated)
- KRT8P12 (keratin 8 pseudogene 12)
- STOM (stomatin)
- PPP3R1 (protein phosphatase 3 regulatory subunit B, alpha)
- ZNF440 (zinc finger protein 440)
- QTRT1 (queuine tRNA-ribosyltransferase catalytic subunit 1)
- FGFR1 (fibroblast growth factor receptor 1)
- ALDH7A1 (aldehyde dehydrogenase 7 family member A1)
- EML3 (EMAP like 3)
- KMT5A (lysine methyltransferase 5A)
- NOX1 (NADPH oxidase 1)
- SND1-IT1 (SND1 intronic transcript 1)
- CTSF (cathepsin F)
- NEK11 (NIMA related kinase 11)
- IGHM (immunoglobulin heavy constant mu)
- NDUFB7 (NADH:ubiquinone oxidoreductase subunit B7)
- COLGALT2 (collagen beta(1-O)galactosyltransferase 2)
- SMYD2 (SET and MYND domain containing 2)

Decreased expression (95):
ABCF3, ALG12, APLP1, B4GALNT1, B4GALT2, BOLA1, BTF3P12, CAMTA2, CDC42EP1, CEMIP2, CENPT, CHPF, CLCF1, CLDN14, CNTNAP3B, CPPED1, CSGALNACT1, CTDNEP1, CXCL3, DDIT3, DHX38, DNAJB2, DSPP, DUSP8, DYNC1I1,
EAF2, ELAVL2, ELOA2, ERN2, EVPL, EXOC5, FAF1, FANCE, FURIN, FZD3, GABPA, GLCE, GLDC, H1-6, HIRIP3, HMOX1, IL17RB, ITGA5, ITGB2, JHY, JUNB, KIAA0232, KIAA1549L, MAD1L1, MAP3K2,
MGMT, MYO1D, NHEJ1, NRBP1, ORC2, PADI1, PDE12, PDE6C, PIP4K2B, PLCB3, PLEKHA2, PPM1H, PPP1R3C, PRPH, PTPN6, RABL6, RNF19A, SCEL, SCGB2A2, SERPIND1, SKA1, SLC27A3, SLC3A1, SLITRK5, SMARCAL1,
SPAG4, STEAP4, SUZ12P1, TIGD6, TMEM212, TNFSF12, TNKS2, TPRA1, TRPM4, TUBA3C, URGCP, UROS, WDR76, ZFP36, ZNF263, ZNF34, ZNF385D, ZNF528, ZNF586, ZNF623
